Gene list: BD-39-KG21_0.1uM
Species: Homo sapiens
Database: Harmonizome dataset NIBR DRUG-seq U2OS MoA Box Gene Expression Profiles
Description: Dose=0.1uM, Selegiline, MAO-B Inhibitors targeting MAOB (Novartis, 26757)
Link: https://pubchem.ncbi.nlm.nih.gov/compound/26757
Set type: drug perturbation
Association: gene-drug perturbation associations by differential expression of gene following drug perturbation
Measurement: gene expression by RNA-seq

Increased expression (63):
- RPS3 (ribosomal protein S3)
- FAU (FAU ubiquitin like and ribosomal protein S30 fusion)
- RPL18 (ribosomal protein L18)
- TAGLN (transgelin)
- RPS15 (ribosomal protein S15)
- UQCR11 (ubiquinol-cytochrome c reductase, complex III subunit XI)
- RPL38 (ribosomal protein L38)
- FAM151B (family with sequence similarity 151 member B)
- RPS27 (ribosomal protein S27)
- RPL18A (ribosomal protein L18a)
- MT1E (metallothionein 1E)
- UQCC3 (ubiquinol-cytochrome c reductase complex assembly factor 3)
- UBC (ubiquitin C)
- NDUFA11 (NADH:ubiquinone oxidoreductase subunit A11)
- BLVRB (biliverdin reductase B)
- RPL8 (ribosomal protein L8)
- RPS29 (ribosomal protein S29)
- LGALS1 (galectin 1)
- RPLP2 (ribosomal protein lateral stalk subunit P2)
- HSP90AB1 (heat shock protein 90 alpha family class B member 1)
- RPS21 (ribosomal protein S21)
- ROMO1 (reactive oxygen species modulator 1)
- RPS10 (ribosomal protein S10)
- MRPL14 (mitochondrial ribosomal protein L14)
- PSMB3 (proteasome 20S subunit beta 3)
- MLF2 (myeloid leukemia factor 2)
- GSTP1 (glutathione S-transferase pi 1)
- ATOX1 (antioxidant 1 copper chaperone)
- MUC2 (mucin 2, oligomeric mucus/gel-forming)
- NDUFAF8 (NADH:ubiquinone oxidoreductase complex assembly factor 8)
- UQCR10 (ubiquinol-cytochrome c reductase, complex III subunit X)
- PSMB6 (proteasome 20S subunit beta 6)
- RPL37 (ribosomal protein L37)
- RPS23 (ribosomal protein S23)
- C19orf33 (chromosome 19 open reading frame 33)
- PTGES2 (prostaglandin E synthase 2)
- RPS9 (ribosomal protein S9)
- CRYAB (crystallin alpha B)
- NF2 (NF2, moesin-ezrin-radixin like (MERLIN) tumor suppressor)
- EIF3K (eukaryotic translation initiation factor 3 subunit K)
- MYL2 (myosin light chain 2)
- RPS27A (ribosomal protein S27a)
- HDGF (heparin binding growth factor)
- DTYMK (deoxythymidylate kinase)
- RPL39 (ribosomal protein L39)
- SLC25A3 (solute carrier family 25 member 3)
- UBB (ubiquitin B)
- RPLP0 (ribosomal protein lateral stalk subunit P0)
- RACK1 (receptor for activated C kinase 1)
- CCT3 (chaperonin containing TCP1 subunit 3)
- PGRMC2 (progesterone receptor membrane component 2)
- MRPL52 (mitochondrial ribosomal protein L52)
- MTLN (mitoregulin)
- TMEM256 (transmembrane protein 256)
- DDTL (D-dopachrome tautomerase like)
- RPS27L (ribosomal protein S27 like)
- MYL12B (myosin light chain 12B)
- NR2F6 (nuclear receptor subfamily 2 group F member 6)
- TNNI3 (troponin I3, cardiac type)
- MRPL40 (mitochondrial ribosomal protein L40)
- TBCB (tubulin folding cofactor B)
- REXO2 (RNA exonuclease 2)
- RPL27 (ribosomal protein L27)

Decreased expression (30):
- MYL6 (myosin light chain 6)
- RPL11 (ribosomal protein L11)
- ZNF740 (zinc finger protein 740)
- NFKBIA (NFKB inhibitor alpha)
- PPDPF (pancreatic progenitor cell differentiation and proliferation factor)
- MAGED1 (MAGE family member D1)
- DHRS2 (dehydrogenase/reductase 2)
- SF3B6 (splicing factor 3b subunit 6)
- HNRNPA2B1 (heterogeneous nuclear ribonucleoprotein A2/B1)
- ACTN1 (actinin alpha 1)
- RXYLT1 (ribitol xylosyltransferase 1)
- PSMD12 (proteasome 26S subunit, non-ATPase 12)
- LRRC37B (leucine rich repeat containing 37B)
- TNFRSF1A (TNF receptor superfamily member 1A)
- CEBPG (CCAAT enhancer binding protein gamma)
- PKM (pyruvate kinase M1/2)
- VAPA (VAMP associated protein A)
- TLN1 (talin 1)
- TPT1 (tumor protein, translationally-controlled 1)
- EWSR1 (EWS RNA binding protein 1)
- JDP2 (Jun dimerization protein 2)
- KPNB1 (karyopherin subunit beta 1)
- YBX1 (Y-box binding protein 1)
- PPM1G (protein phosphatase, Mg2+/Mn2+ dependent 1G)
- UBE2I (ubiquitin conjugating enzyme E2 I)
- ARF6 (ARF GTPase 6)
- PDIA4 (protein disulfide isomerase family A member 4)
- TIMELESS (timeless circadian regulator)
- MYL6B (myosin light chain 6B)
- ARF1 (ARF GTPase 1)
